Set: lomefloxacin-4281
Species: Homo sapiens
Database: Harmonizome dataset CMAP Signatures of Differentially Expressed Genes for Small Molecules
Set type: small molecule perturbation
Association: gene-small molecule associations by differential expression of gene following small molecule perturbation
Measurement: gene expression by microarray

Increased expression (99):
- ABCC9 (ATP binding cassette subfamily C member 9)
- ACSBG1 (acyl-CoA synthetase bubblegum family member 1)
- ADGRB2 (adhesion G protein-coupled receptor B2)
- ADGRL2 (adhesion G protein-coupled receptor L2)
- AIRE (autoimmune regulator)
- ARHGEF17 (Rho guanine nucleotide exchange factor 17)
- BCL2L11 (BCL2 like 11)
- C3AR1 (complement C3a receptor 1)
- CADM4 (cell adhesion molecule 4)
- CAMTA1 (calmodulin binding transcription activator 1)
- CASZ1 (castor zinc finger 1)
- CD40 (CD40 molecule)
- CD48 (CD48 molecule)
- CD6 (CD6 molecule)
- CLTB (clathrin light chain B)
- CPNE7 (copine 7)
- CTDSPL (CTD small phosphatase like)
- CUBN (cubilin)
- CYP17A1 (cytochrome P450 family 17 subfamily A member 1)
- CYP2A6 (cytochrome P450 family 2 subfamily A member 6)
- DKFZP434C153
- DNAI2 (dynein axonemal intermediate chain 2)
- DNAJB12 (DnaJ heat shock protein family (Hsp40) member B12)
- DST (dystonin)
- DUSP7 (dual specificity phosphatase 7)
- ELOVL2 (ELOVL fatty acid elongase 2)
- ENO3 (enolase 3)
- EPN1 (epsin 1)
- ERN2 (endoplasmic reticulum to nucleus signaling 2)
- FABP3 (fatty acid binding protein 3)
- FASTKD4 (FASTK mitochondrial RNA regulator 4)
- FBXL18 (F-box and leucine rich repeat protein 18)
- FMO2 (flavin containing dimethylaniline monoxygenase 2)
- FUBP1 (far upstream element binding protein 1)
- GIPR (gastric inhibitory polypeptide receptor)
- GK (glycerol kinase)
- GNAQ (G protein subunit alpha q)
- GPC3 (glypican 3)
- GPX7 (glutathione peroxidase 7)
- GREB1L (GREB1 like retinoic acid receptor coactivator)
- HHIPL2 (HHIP like 2)
- IGHD (immunoglobulin heavy constant delta)
- IGHM (immunoglobulin heavy constant mu)
- IQGAP2 (IQ motif containing GTPase activating protein 2)
- ITPR2 (inositol 1,4,5-trisphosphate receptor type 2)
- KCTD17 (potassium channel tetramerization domain containing 17)
- KIF25-AS1 (KIF25 antisense RNA 1)
- KSR1 (kinase suppressor of ras 1)
- LAMP1 (lysosome associated membrane protein 1)
- LOC57399
- LOXL3 (lysyl oxidase like 3)
- LSP1 (lymphocyte specific protein 1)
- LTC4S (leukotriene C4 synthase)
- MARK1 (microtubule affinity regulating kinase 1)
- MOBP (myelin associated oligodendrocyte basic protein)
- MSX2 (msh homeobox 2)
- MUC8 (mucin 8)
- MYL11 (myosin light chain 11)
- N4BP2L1 (NEDD4 binding protein 2 like 1)
- NEURL1 (neuralized E3 ubiquitin protein ligase 1)
- NPTX1 (neuronal pentraxin 1)
- NRP2 (neuropilin 2)
- NYNRIN (NYN domain and retroviral integrase containing)
- ONECUT2 (one cut homeobox 2)
- OPRPN (opiorphin prepropeptide)
- OTUD7B (OTU deubiquitinase 7B)
- PBX1 (PBX homeobox 1)
- PHOX2A (paired like homeobox 2A)
- PIK3IP1 (phosphoinositide-3-kinase interacting protein 1)
- PKP3 (plakophilin 3)
- PLXND1 (plexin D1)
- PON3 (paraoxonase 3)
- RARG (retinoic acid receptor gamma)
- REC8 (REC8 meiotic cohesin complex component)
- RETN (resistin)
- RIBC2 (RIB43A domain with coiled-coils 2)
- RPS6KA6 (ribosomal protein S6 kinase A6)
- SGCD (sarcoglycan delta)
- SLC1A1 (solute carrier family 1 member 1)
- SOD2 (superoxide dismutase 2)
- SORT1 (sortilin 1)
- SOX30 (SRY-box transcription factor 30)
- SPN (sialophorin)
- SSTR5 (somatostatin receptor 5)
- SUGP1 (SURP and G-patch domain containing 1)
- TAC3 (tachykinin precursor 3)
- TCL6 (T cell leukemia/lymphoma 6)
- TIMP4 (TIMP metallopeptidase inhibitor 4)
- TNXB (tenascin XB)
- TPP1 (tripeptidyl peptidase 1)
- TRPM3 (transient receptor potential cation channel subfamily M member 3)
- TTC38 (tetratricopeptide repeat domain 38)
- WIZ (WIZ zinc finger)
- WT1 (WT1 transcription factor)
- WTAP (WT1 associated protein)
- XIST (X inactive specific transcript)
- ZMIZ2 (zinc finger MIZ-type containing 2)
- ZNF609 (zinc finger protein 609)
- ZSWIM1 (zinc finger SWIM-type containing 1)

Decreased expression (95):
- HOXC5 (homeobox C5)
- NSD3 (nuclear receptor binding SET domain protein 3)
- ZNF286A (zinc finger protein 286A)
- PLEKHF1 (pleckstrin homology and FYVE domain containing 1)
- MAGEA6 (MAGE family member A6)
- JHY (junctional cadherin complex regulator)
- METTL16 (methyltransferase 16, RNA N6-adenosine)
- PRB3 (proline rich protein BstNI subfamily 3)
- H4C3 (H4 clustered histone 3)
- CEP295 (centrosomal protein 295)
- FAM186A (family with sequence similarity 186 member A)
- YY2 (YY2 transcription factor)
- RPRM (reprimo, TP53 dependent G2 arrest mediator homolog)
- GABPB1-IT1 (GABPB1 intronic transcript)
- GPX2 (glutathione peroxidase 2)
- IFI6 (interferon alpha inducible protein 6)
- HSF2BP (heat shock transcription factor 2 binding protein)
- SMG1 (SMG1 nonsense mediated mRNA decay associated PI3K related kinase)
- YJU2 (YJU2 splicing factor homolog)
- MED18 (mediator complex subunit 18)
- CIRSR (corepressor of RBPJ and splicing regulator)
- MTA2 (metastasis associated 1 family member 2)
- ZNF573 (zinc finger protein 573)
- H3C7 (H3 clustered histone 7)
- ZNF426 (zinc finger protein 426)
- SLC44A1 (solute carrier family 44 member 1)
- SCN1B (sodium voltage-gated channel beta subunit 1)
- TEP1 (telomerase associated protein 1)
- PDGFA (platelet derived growth factor subunit A)
- H1-4 (H1.4 linker histone, cluster member)
- ANKH (ANKH inorganic pyrophosphate transport regulator)
- ATP8B1 (ATPase phospholipid transporting 8B1)
- DCBLD2 (discoidin, CUB and LCCL domain containing 2)
- EHF (ETS homologous factor)
- H1-6 (H1.6 linker histone, cluster member)
- GINS4 (GINS complex subunit 4)
- VGF (VGF nerve growth factor inducible)
- KLHL28 (kelch like family member 28)
- SCRN3 (secernin 3)
- NABP1 (nucleic acid binding protein 1)
- POLL (DNA polymerase lambda)
- SRD5A3 (steroid 5 alpha-reductase 3)
- CORO1A (coronin 1A)
- GATC (glutamyl-tRNA amidotransferase subunit C)
- TEAD1 (TEA domain transcription factor 1)
- FAM86C1P (family with sequence similarity 86 member C1, pseudogene)
- HOXC8 (homeobox C8)
- LINC00216 (long independently transcribed non-coding RNA 216)
- MYL5 (myosin light chain 5)
- ZNF701 (zinc finger protein 701)
- SMPD2 (sphingomyelin phosphodiesterase 2)
- RFX7 (regulatory factor X7)
- GLS2 (glutaminase 2)
- ZNF652 (zinc finger protein 652)
- ERCC2 (ERCC excision repair 2, TFIIH core complex helicase subunit)
- H1-3 (H1.3 linker histone, cluster member)
- RASSF8 (Ras association domain family member 8)
- EPPK1 (epiplakin 1)
- S100A3 (S100 calcium binding protein A3)
- SCG5 (secretogranin V)
- BTC (betacellulin)
- USP36 (ubiquitin specific peptidase 36)
- MMP3 (matrix metallopeptidase 3)
- RBMS3 (RNA binding motif single stranded interacting protein 3)
- NFIX (nuclear factor I X)
- ZNF264 (zinc finger protein 264)
- KLC2 (kinesin light chain 2)
- SP4 (Sp4 transcription factor)
- RNF125 (ring finger protein 125)
- ZNF10 (zinc finger protein 10)
- LRP2 (LDL receptor related protein 2)
- IDI2-AS1 (IDI2 antisense RNA 1)
- CHRNA9 (cholinergic receptor nicotinic alpha 9 subunit)
- SCARA3 (scavenger receptor class A member 3)
- TSPAN2 (tetraspanin 2)
- HAUS6 (HAUS augmin like complex subunit 6)
- ZNF74 (zinc finger protein 74)
- RAB11B (RAB11B, member RAS oncogene family)
- RPL10L (ribosomal protein L10 like)
- H2AC13 (H2A clustered histone 13)
- TMEM209 (transmembrane protein 209)
- PCDHA9 (protocadherin alpha 9)
- RBM42 (RNA binding motif protein 42)
- BCL11B (BCL11 transcription factor B)
- ZNF667 (zinc finger protein 667)
- NME3 (NME/NM23 nucleoside diphosphate kinase 3)
- TCEAL2 (transcription elongation factor A like 2)
- EIF2S3 (eukaryotic translation initiation factor 2 subunit gamma)
- ELP6 (elongator acetyltransferase complex subunit 6)
- TIPRL (TOR signaling pathway regulator)
- PLPPR4 (phospholipid phosphatase related 4)
- ZFP30 (ZFP30 zinc finger protein)
- CCT6B (chaperonin containing TCP1 subunit 6B)
- ZFHX2 (zinc finger homeobox 2)
- LRRC37A3 (leucine rich repeat containing 37 member A3)
